CPC014 HA1E 6H-s1053-10.0
Homo sapiens, Enrichr library LINCS L1000 Chem Pert

Set type: genes differentially expressed after treatment with a drug or compound
Resource: https://clue.io/

Up-regulated or higher (142):
- MAPK14 (mitogen-activated protein kinase 14)
- CDC14B (cell division cycle 14B)
- GYS1 (glycogen synthase 1)
- EPS8 (EGFR pathway substrate 8, signaling adaptor)
- SPAG7 (sperm associated antigen 7)
- DHX9 (DExH-box helicase 9)
- TBC1D1 (TBC1 domain family member 1)
- NR0B2 (nuclear receptor subfamily 0 group B member 2)
- ACAN (aggrecan)
- NRXN2 (neurexin 2)
- KLHL20 (kelch like family member 20)
- ABR (ABR activator of RhoGEF and GTPase)
- ITSN2 (intersectin 2)
- MGRN1 (mahogunin ring finger 1)
- GLP2R (glucagon like peptide 2 receptor)
- BFAR (bifunctional apoptosis regulator)
- CPNE6 (copine 6)
- ULK2 (unc-51 like autophagy activating kinase 2)
- WASHC3 (WASH complex subunit 3)
- MEAK7 (MTOR associated protein MEAK7)
- DNMT1 (DNA methyltransferase 1)
- TCF3 (transcription factor 3)
- TMT1A (thiol methyltransferase 1A)
- INTS3 (integrator complex subunit 3)
- AP1S1 (adaptor related protein complex 1 subunit sigma 1)
- KAZN (kazrin, periplakin interacting protein)
- FBXO11 (F-box protein 11)
- PLK1 (polo like kinase 1)
- NPBWR2 (neuropeptides B and W receptor 2)
- ABCC8 (ATP binding cassette subfamily C member 8)
- RNH1 (ribonuclease/angiogenin inhibitor 1)
- CLSPN (claspin)
- RELB (RELB proto-oncogene, NF-kB subunit)
- PIGH (phosphatidylinositol glycan anchor biosynthesis class H)
- ATP6V0A1 (ATPase H+ transporting V0 subunit a1)
- KCND3 (potassium voltage-gated channel subfamily D member 3)
- SFRP1 (secreted frizzled related protein 1)
- L1CAM (L1 cell adhesion molecule)
- COMT (catechol-O-methyltransferase)
- ATRX (ATRX chromatin remodeler)
- TCF20 (transcription factor 20)
- MTERF3 (mitochondrial transcription termination factor 3)
- CCT8L2 (chaperonin containing TCP1 subunit 8 like 2)
- APMAP (adipocyte plasma membrane associated protein)
- F7 (coagulation factor VII)
- IL27RA (interleukin 27 receptor subunit alpha)
- IMPDH1 (inosine monophosphate dehydrogenase 1)
- NR3C1 (nuclear receptor subfamily 3 group C member 1)
- HCG4B (HLA complex group 4B)
- COPZ2 (coat protein complex I subunit zeta 2)
- KLHL26 (kelch like family member 26)
- LHX1 (LIM homeobox 1)
- DECR2 (2,4-dienoyl-CoA reductase 2)
- H4C4 (H4 clustered histone 4)
- RARB (retinoic acid receptor beta)
- RPAP1 (RNA polymerase II associated protein 1)
- AKT3 (AKT serine/threonine kinase 3)
- AKAP13 (A-kinase anchoring protein 13)
- ZNF821 (zinc finger protein 821)
- HES1 (hes family bHLH transcription factor 1)
- ITGB3 (integrin subunit beta 3)
- TMEM97 (transmembrane protein 97)
- ENPP1 (ectonucleotide pyrophosphatase/phosphodiesterase 1)
- CANT1 (calcium activated nucleotidase 1)
- ABI2 (abl interactor 2)
- CCL5 (C-C motif chemokine ligand 5)
- EHMT1 (euchromatic histone lysine methyltransferase 1)
- GNL3L (G protein nucleolar 3 like)
- PNLIPRP2 (pancreatic lipase related protein 2 (gene/pseudogene))
- HUS1 (HUS1 checkpoint clamp component)
- GMDS (GDP-mannose 4,6-dehydratase)
- AMZ2 (archaelysin family metallopeptidase 2)
- NR2F6 (nuclear receptor subfamily 2 group F member 6)
- ALMS1 (ALMS1 centrosome and basal body associated protein)
- CIB2 (calcium and integrin binding family member 2)
- SOS2 (SOS Ras/Rho guanine nucleotide exchange factor 2)
- ACTG1 (actin gamma 1)
- NPHP4 (nephrocystin 4)
- ASAP3 (ArfGAP with SH3 domain, ankyrin repeat and PH domain 3)
- UCP3 (uncoupling protein 3)
- AGPAT1 (1-acylglycerol-3-phosphate O-acyltransferase 1)
- ZNF83 (zinc finger protein 83)
- CD80 (CD80 molecule)
- ADK (adenosine kinase)
- AURKA (aurora kinase A)
- ST3GAL6 (ST3 beta-galactoside alpha-2,3-sialyltransferase 6)
- HDGFL3 (HDGF like 3)
- GHRHR (growth hormone releasing hormone receptor)
- OPRM1 (opioid receptor mu 1)
- OGFRL1 (opioid growth factor receptor like 1)
- NPRL3 (NPR3 like, GATOR1 complex subunit)
- DCAF6 (DDB1 and CUL4 associated factor 6)
- FPGS (folylpolyglutamate synthase)
- RETREG2 (reticulophagy regulator family member 2)
- FBXL12 (F-box and leucine rich repeat protein 12)
- EPAS1 (endothelial PAS domain protein 1)
- ADAM17 (ADAM metallopeptidase domain 17)
- IFT74 (intraflagellar transport 74)
- P2RY14 (purinergic receptor P2Y14)
- EIF2B3 (eukaryotic translation initiation factor 2B subunit gamma)
- ABCC6 (ATP binding cassette subfamily C member 6)
- LDHC (lactate dehydrogenase C)
- HFE (homeostatic iron regulator)
- HUNK (hormonally up-regulated Neu-associated kinase)
- KAT2B (lysine acetyltransferase 2B)
- CASKIN2 (CASK interacting protein 2)
- TCP11L1 (t-complex 11 like 1)
- CSTF2 (cleavage stimulation factor subunit 2)
- ATP6V0E1 (ATPase H+ transporting V0 subunit e1)
- IDH3A (isocitrate dehydrogenase (NAD(+)) 3 catalytic subunit alpha)
- P2RY2 (purinergic receptor P2Y2)
- CHRD (chordin)
- CENPN (centromere protein N)
- NOC2L (NOC2 like nucleolar associated transcriptional repressor)
- RBCK1 (RANBP2-type and C3HC4-type zinc finger containing 1)
- ADCY2 (adenylate cyclase 2)
- COPZ1 (coat protein complex I subunit zeta 1)
- BCKDHB (branched chain keto acid dehydrogenase E1 subunit beta)
- IPO9 (importin 9)
- HADHA (hydroxyacyl-CoA dehydrogenase trifunctional multienzyme complex subunit alpha)
- NPAS1 (neuronal PAS domain protein 1)
- HLA-DRA (major histocompatibility complex, class II, DR alpha)
- NAV2 (neuron navigator 2)
- OTUB1 (OTU deubiquitinase, ubiquitin aldehyde binding 1)
- KCND2 (potassium voltage-gated channel subfamily D member 2)
- ZNF195 (zinc finger protein 195)
- PMAIP1 (phorbol-12-myristate-13-acetate-induced protein 1)
- CMAS (cytidine monophosphate N-acetylneuraminic acid synthetase)
- EP300 (EP300 lysine acetyltransferase)
- CCDC91 (coiled-coil domain containing 91)
- ITGA8 (integrin subunit alpha 8)
- CRYGC (crystallin gamma C)
- CD58 (CD58 molecule)
- CARD10 (caspase recruitment domain family member 10)
- METTL4 (methyltransferase 4, N6-adenosine)
- HEMK1 (HemK methyltransferase 1, mitochondrial release factors N(5)-glutamine)
- FAM149B1 (family with sequence similarity 149 member B1)
- GAPDH (glyceraldehyde-3-phosphate dehydrogenase)
- PMP22 (peripheral myelin protein 22)
- ALG12 (ALG12 alpha-1,6-mannosyltransferase)
- TDRD3 (tudor domain containing 3)
- LIMK2 (LIM domain kinase 2)

Down-regulated or lower (28):
- ADAMTS9 (ADAM metallopeptidase with thrombospondin type 1 motif 9)
- AGL (amylo-alpha-1,6-glucosidase and 4-alpha-glucanotransferase)
- AHNAK (AHNAK nucleoprotein)
- APOC4 (apolipoprotein C4)
- ASGR2 (asialoglycoprotein receptor 2)
- BBS4 (Bardet-Biedl syndrome 4)
- CAPN1 (calpain 1)
- CCNH (cyclin H)
- CDK10 (cyclin dependent kinase 10)
- CDK2 (cyclin dependent kinase 2)
- CRYZ (crystallin zeta)
- EED (embryonic ectoderm development)
- ELAVL1 (ELAV like RNA binding protein 1)
- EPHA3 (EPH receptor A3)
- FGA (fibrinogen alpha chain)
- FHL2 (four and a half LIM domains 2)
- GMNN (geminin DNA replication inhibitor)
- JPT2 (Jupiter microtubule associated homolog 2)
- OXA1L (OXA1L mitochondrial inner membrane insertase)
- PTPN1 (protein tyrosine phosphatase non-receptor type 1)
- RAMP2 (receptor activity modifying protein 2)
- RB1 (RB transcriptional corepressor 1)
- RECK (reversion inducing cysteine rich protein with kazal motifs)
- RFX5 (regulatory factor X5)
- SCP2 (sterol carrier protein 2)
- ST7 (suppression of tumorigenicity 7)
- TNFRSF4 (TNF receptor superfamily member 4)
- VIPAS39 (VPS33B interacting protein, apical-basolateral polarity regulator, spe-39 homolog)
